# CPC013 A375 6H-BRD-K24346336-10.0

Organism: Homo sapiens
Source: Enrichr library LINCS L1000 Chem Pert
Set type: genes differentially expressed after treatment with a drug or compound
Resource: https://clue.io/

Up-regulated or higher (57):
CDH3, EIF4B, PHKB, COL8A2, THAP11, WSB2, ZNF821, DCAF10, PTGDR, PPP1R14B, CEND1, EPS8, CPA4, REEP4, MNAT1, CDHR1, SNCA, CYP2W1, JUN, NOS3, STXBP2, ITGB3, CCL25, RPL18, SOX11,
NPEPL1, ASRGL1, EDA2R, GRID2, DNTTIP2, SLC27A3, C2CD5, PKLR, TBC1D1, HSD17B11, ADCY2, ENTREP3, DYNC2LI1, DECR2, ADH5, NQO2, AAK1, RREB1, NPAS1, MAIP1, UBE2C, GRIK1, STX1A, RPA1, FBXO9,
ANP32A, DNAH9, CDC14A, NPY, WNT7A, XK, WASHC3

Down-regulated or lower (33):
ACSBG1, AMDHD2, ARHGAP25, B3GALT1, B3GNT3, BATF, BCAT2, BEX4, CACNB2, CD164, CMPK1, CPNE3, DHRS2, DIMT1, DSG2, GHRHR, GMDS, GNG5, GTF2E2, HTR3A, IL1R1, MAMLD1, MELK, NAXD, NR0B1,
NR0B2, OR10J1, PLSCR1, PLXND1, PPWD1, PRL, TMEM267, ZNF586
